Gene set: BD-58-PT20_0.01uM
Species: Homo sapiens
Database: Harmonizome dataset NIBR DRUG-seq U2OS MoA Box Gene Expression Profiles
Description: Dose=0.01uM, Cdn1163, activator of ATP2A2 (SERCA2) targeting ATP2A2 (Novartis, 16016585)
Link: https://pubchem.ncbi.nlm.nih.gov/compound/16016585
Set type: drug perturbation
Association: gene-drug perturbation associations by differential expression of gene following drug perturbation
Measurement: gene expression by RNA-seq

Increased expression (7):
RPS27, CDC20, RPL7A, TUBB4B, BLVRB, VIM, PTPMT1

Decreased expression (1):
CDK5RAP2
